L2HGDH
Homo sapiens, CM4AI KOLF21J CRISPRi Gene Perturbation Atlas, Harmonizome

Up-regulated genes (201):
ABCC2, ABHD12B, ABHD15, ACADL, ADAD2, ADAM18, ADGRD1, ADGRF1, ADH5, ADRA1A, ADRB3, AIFM3, ALPG, ANXA2R, AOC1, AQP4, ARGFX, ARHGAP20, ARX, ASIC4, ASL, B2M, BEST3, BTNL8, C17orf113,
C17orf114, C1QTNF12, C1QTNF7, C2CD4D, CCDC167, CD80, CD8B, CFAP99, CHRD, CILP, CIST1, CLDN2, CLEC12A, CLEC4D, CLPSL1, CNDP1, COLEC10, COX7A1, COX8C, CPTP, CTAGE9, CXorf65, CYB561A3, CYP17A1, CYP2A6,
CYP2W1, DEFB131B, DEGS2, DERL2, DHRS7C, DLL4, DNAH2, DNAJC22, DTX1, E2F8, EMILIN1, FADS6, FAM81B, FETUB, FOLR3, FOXC1, FUT3, FXYD3, GJA9, GJD2, GLRA3, GNPDA1, GOLGA8Q, GPLD1, GPR151,
GRAP2, HBA1, HJV, HSPBAP1, IGIP, IRAG2, ITIH2, IZUMO1, KCNA2, KCNA5, KCNH3, KCNJ2, KCNK3, KLHL1, LBX2, LILRB3, LITAFD, LOC122526780, LOC124903372, LPIN2, LRIT3, MAGEC3, MEIKIN, MGRN1, MINAR1,
MIXL1, MMEL1, MRPS27, MS4A13, MTLN, MYH4, MYO1G, MYOT, MZF1, NCF4, NCMAP, NEFL, NHS, NME5, NPIPA7, NPIPA9, NPIPB9, NSG2, NTAN1, OAS3, ODF4, OIT3, OPTC, OR1R1, OR2I1,
OTC, PABPC1L2A, PACRGL, PADI4, PARP3, PAX6, PCDHB1, PDC, PDYN, PGBD1, PIM3, PITPNB, PMIS2, PODN, PPBP, PRDM9, PRG2, PRKCG, PRR18, PTH, PTP4A1, RAC1, RANBP3L, REPS1, RERGL,
RGPD4, RNASET2, ROBO4, RSPH10B, RUFY4, S100A2, SCGB3A1, SCIMP, SDR16C5, SELL, SH2D3A, SKOR2, SLC12A2, SLC24A1, SLC35G6, SLC6A19, SP100, SP140L, SPATS1, SRL, STX11, SYT15, TAX1BP1, TCAF2, THSD1,
TLR8, TMEM196, TMEM88, TMIGD1, TMIGD3, TMPRSS12, TNFSF15, TNS1, TPH1, TRAPPC3L, TRIM31, TRIM73, TRIM75, TSPAN1, UBE2L5, USE1, USP50, UTS2, VAT1L, VCX3A, WNT2, WNT7B, ZFP92, ZNF132, ZNF207,
ZNF404
